# CPC006 SKM1 6H-ski ii-40.0

Organism: Homo sapiens
Source: Enrichr library LINCS L1000 Chem Pert
Set type: genes differentially expressed after treatment with a drug or compound
Resource: https://clue.io/

Up-regulated or higher (87):
- IDUA (alpha-L-iduronidase)
- CYP2E1 (cytochrome P450 family 2 subfamily E member 1)
- NALF2 (NALCN channel auxiliary factor 2)
- POU3F2 (POU class 3 homeobox 2)
- SIKE1 (suppressor of IKBKE 1)
- RITA1 (RBPJ interacting and tubulin associated 1)
- SSTR3 (somatostatin receptor 3)
- ADH5 (alcohol dehydrogenase 5 (class III), chi polypeptide)
- ESR1 (estrogen receptor 1)
- ALDH18A1 (aldehyde dehydrogenase 18 family member A1)
- SMC1A (structural maintenance of chromosomes 1A)
- TANC2 (tetratricopeptide repeat, ankyrin repeat and coiled-coil containing 2)
- ACTL7A (actin like 7A)
- CCDC85B (coiled-coil domain containing 85B)
- HSPH1 (heat shock protein family H (Hsp110) member 1)
- CNTN1 (contactin 1)
- ITGB3 (integrin subunit beta 3)
- PPFIBP1 (PPFIB scaffold protein 1)
- CFH (complement factor H)
- UBE2C (ubiquitin conjugating enzyme E2 C)
- AMZ2 (archaelysin family metallopeptidase 2)
- SIGLEC8 (sialic acid binding Ig like lectin 8)
- AP2S1 (adaptor related protein complex 2 subunit sigma 1)
- RNF34 (ring finger protein 34)
- GRID2 (glutamate ionotropic receptor delta type subunit 2)
- GP2 (glycoprotein 2)
- RFPL2 (ret finger protein like 2)
- AMDHD2 (amidohydrolase domain containing 2)
- DNTTIP2 (deoxynucleotidyltransferase terminal interacting protein 2)
- SMYD3 (SET and MYND domain containing 3)
- CDHR1 (cadherin related family member 1)
- ADCYAP1 (adenylate cyclase activating polypeptide 1)
- ABCB6 (ATP binding cassette subfamily B member 6 (LAN blood group))
- SPICE1 (spindle and centriole associated protein 1)
- PLXNA1 (plexin A1)
- MAIP1 (matrix AAA peptidase interacting protein 1)
- ERLIN1 (ER lipid raft associated 1)
- INVS (inversin)
- SYNGR3 (synaptogyrin 3)
- XK (X-linked Kx blood group antigen, Kell and VPS13A binding protein)
- EAPP (E2F associated phosphoprotein)
- CD40 (CD40 molecule)
- CACNG5 (calcium voltage-gated channel auxiliary subunit gamma 5)
- PLXDC1 (plexin domain containing 1)
- PRPF18 (pre-mRNA processing factor 18)
- HOMER2 (homer scaffold protein 2)
- EPS8 (EGFR pathway substrate 8, signaling adaptor)
- NOS3 (nitric oxide synthase 3)
- EDA (ectodysplasin A)
- MYLK (myosin light chain kinase)
- ISYNA1 (inositol-3-phosphate synthase 1)
- PTK2B (protein tyrosine kinase 2 beta)
- CBLL1 (Cbl proto-oncogene like 1)
- JMJD6 (jumonji domain containing 6, arginine demethylase and lysine hydroxylase)
- ERC2 (ELKS/RAB6-interacting/CAST family member 2)
- PTGDR (prostaglandin D2 receptor)
- L1CAM (L1 cell adhesion molecule)
- IFRD1 (interferon related developmental regulator 1)
- AAK1 (AP2 associated kinase 1)
- CCL25 (C-C motif chemokine ligand 25)
- C2CD5 (C2 calcium dependent domain containing 5)
- SLC22A1 (solute carrier family 22 member 1)
- BBS9 (Bardet-Biedl syndrome 9)
- CYP2W1 (cytochrome P450 family 2 subfamily W member 1)
- ASRGL1 (asparaginase and isoaspartyl peptidase 1)
- DRD2 (dopamine receptor D2)
- MPZL1 (myelin protein zero like 1)
- PHGDH (phosphoglycerate dehydrogenase)
- NPBWR2 (neuropeptides B and W receptor 2)
- BCKDK (branched chain keto acid dehydrogenase kinase)
- ART3 (ADP-ribosyltransferase 3 (inactive))
- STX1A (syntaxin 1A)
- C5 (complement C5)
- DCAF10 (DDB1 and CUL4 associated factor 10)
- EIF4B (eukaryotic translation initiation factor 4B)
- DICER1 (dicer 1, ribonuclease III)
- RFX1 (regulatory factor X1)
- TCF12 (transcription factor 12)
- HADH (hydroxyacyl-CoA dehydrogenase)
- DTL (denticleless E3 ubiquitin protein ligase adapter)
- HUNK (hormonally up-regulated Neu-associated kinase)
- SLC27A3 (solute carrier family 27 member 3)
- CDH3 (cadherin 3)
- TALDO1 (transaldolase 1)
- SNCA (synuclein alpha)
- OGFOD2 (2-oxoglutarate and iron dependent oxygenase domain containing 2)
- CCKBR (cholecystokinin B receptor)

Down-regulated or lower (53):
- APOOL (apolipoprotein O like)
- CHP2 (calcineurin like EF-hand protein 2)
- PRCP (prolylcarboxypeptidase)
- GATA3 (GATA binding protein 3)
- ARID3B (AT-rich interaction domain 3B)
- CTSE (cathepsin E)
- CCDC59 (coiled-coil domain containing 59)
- DPYD (dihydropyrimidine dehydrogenase)
- ADRB3 (adrenoceptor beta 3)
- BCL6 (BCL6 transcription repressor)
- EIF4A1 (eukaryotic translation initiation factor 4A1)
- B4GALT1 (beta-1,4-galactosyltransferase 1)
- LSR (lipolysis stimulated lipoprotein receptor)
- CMPK1 (cytidine/uridine monophosphate kinase 1)
- COPS8 (COP9 signalosome subunit 8)
- C11orf71 (chromosome 11 open reading frame 71)
- TFDP1 (transcription factor Dp-1)
- ALDOA (aldolase, fructose-bisphosphate A)
- ATF4 (activating transcription factor 4)
- LHCGR (luteinizing hormone/choriogonadotropin receptor)
- CLEC1B (C-type lectin domain family 1 member B)
- NRSN2 (neurensin 2)
- IL1R1 (interleukin 1 receptor type 1)
- CDC42BPA (CDC42 binding protein kinase alpha)
- DLGAP1 (DLG associated protein 1)
- BCL2 (BCL2 apoptosis regulator)
- CEP135 (centrosomal protein 135)
- ASB1 (ankyrin repeat and SOCS box containing 1)
- API5 (apoptosis inhibitor 5)
- AFM (afamin)
- CST7 (cystatin F)
- CCDC40 (coiled-coil domain 40 molecular ruler complex subunit)
- B4GALT4 (beta-1,4-galactosyltransferase 4)
- HLA-DRA (major histocompatibility complex, class II, DR alpha)
- ERAP1 (endoplasmic reticulum aminopeptidase 1)
- ENPP1 (ectonucleotide pyrophosphatase/phosphodiesterase 1)
- GRM2 (glutamate metabotropic receptor 2)
- CERS4 (ceramide synthase 4)
- COPS7B (COP9 signalosome subunit 7B)
- NPR2 (natriuretic peptide receptor 2)
- ZNF451 (zinc finger protein 451)
- FERMT2 (FERM domain containing kindlin 2)
- NRTN (neurturin)
- ALDH9A1 (aldehyde dehydrogenase 9 family member A1)
- RAI14 (retinoic acid induced 14)
- EYA2 (EYA transcriptional coactivator and phosphatase 2)
- PIN1 (peptidylprolyl cis/trans isomerase, NIMA-interacting 1)
- CHRNA3 (cholinergic receptor nicotinic alpha 3 subunit)
- CENPS (centromere protein S)
- PSMC3IP (PSMC3 interacting protein)
- OXCT1 (3-oxoacid CoA-transferase 1)
- TMEM230 (transmembrane protein 230)
- CDC14B (cell division cycle 14B)
